# CCR1

Organism: Homo sapiens
Source: Harmonizome dataset LINCS L1000 CMAP CRISPR Knockout Consensus Signatures
Set type: gene perturbation
Association: gene-gene associations by differential expression of gene A following perturbation of gene B
Measurement: gene expression by L1000 assay

chemokine (C-C motif) receptor 1. This gene encodes a member of the beta chemokine receptor family, which is predicted to be a seven transmembrane protein similar to G protein-coupled receptors. The ligands of this receptor include macrophage inflammatory protein 1 alpha (MIP-1 alpha), regulated on activation normal T expressed and secreted protein (RANTES), monocyte chemoattractant protein 3 (MCP-3), and myeloid progenitor inhibitory factor-1 (MPIF-1). Chemokines and their receptors mediated signal transduction are critical for the recruitment of effector immune cells to the site of inflammation. Knockout studies of the mouse homolog suggested the roles of this gene in host protection from inflammatory response, and susceptibility to virus and parasite. This gene and other chemokine receptor genes, including CCR2, CCRL2, CCR3, CCR5 and CCXCR1, are found to form a gene cluster on chromosome 3p. [provided by RefSeq, Jul 2008] (NCBI Entrez Gene Database, 1230)

Increased expression (250):
HOPX MAP7 CXCL13 BLTP2 DNAJA3 WASHC4 SPINK2 NFKBIE NPR3 TFEC SLC1A1 CLU TNFSF4 TSPAN13 SIRT3 DAPK1 CKS2 ERG VNN1 PLAAT3 PXDN PDGFC ANXA3 MYO6 HMGCS1
LRP2 TIMM22 GNAS TACSTD2 NRGN SCGB2A2 CD55 RFTN1 RASSF2 CXCL9 SCGB1D2 MTCL1 SFTPC ZNF589 AMOTL2 RAD23B IL32 TLCD3A STK32B SFTPB DRAM1 MCL1 PAWR ITGBL1 GSTP1
TSC22D2 TFPI PSAP CLDND1 GALNT3 GPI GAB2 FRMD4B BEX3 ABHD4 PXDC1 SNRPB ABHD6 CD52 CAPG HSPB8 TAP1 H1-0 CDH13 UBE2E1 PEA15 DNTT JADE3 ALDH8A1 MAP3K7CL
RIPOR2 TYMS SCGB2A1 KRT18 RPS26 YES1 HAVCR1 GBP1 USP25 SFTPD U2AF1 RGS13 HACD1 SFTPA2 MET GPR171 LY96 PSMB8 CAVIN2 XIC SOX4 RNF146 PFKP PDLIM2 BAZ2B
WSB1 SLC38A1 DLST GNAO1 ZNF83 OAZ1 SLC31A2 ZNF267 ZNHIT3 CRK TRAF4 CHIT1 COL2A1 FAM30A COL10A1 BMP2 SELL ARHGAP29 CD200 TCF4 CUX1 SEL1L3 KLF3-AS1 MALL NKX2-1
CRCT1 WARS1 MNAT1 PPP1R15A PHACTR2 TMPRSS11E ARMCX3 DIAPH1 HSPA1A LGALS8 TNFRSF12A CXCL10 CST1 AIM2 CREBZF ERG28 CYP27B1 ERAP2 BCAS4 PLA2G2D LPIN1 PRKCB PEX3 RNF7 STX7
IGF2BP3 EIF5 CBX4 LYRM4 ADGRG2 H1-10 RIT1 MMRN1 LGALS2 IMPA2 SH3TC1 SLC17A3 IER2 KLF6 SULT1C2 CD79B SGK1 NR1H3 ARL6IP5 FADD GCNT1 AKAP8L LRRC1 PLXND1 MAN2A1
ZNF302 ELK3 CCL18 SRSF5 ARMCX6 ESM1 TXNIP MAP4K4 IRF1 DENND5A BMAL1 ORC1 ARPC3 GADD45B IDO1 BANK1 RAB5A MMP9 ZNF146 CRIP1 COL11A1 ZNF281 DUSP14 EDN1 GALNT7
TNFAIP1 MCM2 AKAP10 GLIPR1 SIRPA PXMP2 TSC22D1 ATP8A2 PDAP1 PTPN13 HPN NFKBIA CORO1C MS4A1 CAV2 COMMD10 LST1 IGHMBP2 FCN3 PPBP WDR1 PMAIP1 ECHDC3 CYRIA DCPH1
CDC42 NDUFB1 PPP1R16B LSM7 TFG SLC13A1 COL8A1 ENPP2 LTB KANK1 RHOH UTRN CDK7 ZNF711 BDNF ACVR1 IRX5 MCUB WASF1 PRSS8 ERAL1 PHB1 AMDHD2 NKX2-2 VPS72

Decreased expression (250):
FCGBP, CHP1, GPX2, DIPK1A, S100P, ASS1, F3, C3, PTGS2, A2M, OLFM4, SEMA3C, AQP3, SYNM, RARRES1, ADI1, LGR5, SERPINF1, IGFBP5, STC1, TCN1, SFRP1, RPS4Y1, LCN2, H2AZ2,
SORBS1, MAOA, PLAT, TMOD1, LGALS3BP, TMX4, FBLN1, GPM6B, SPOCK2, AEBP1, DES, NCAM1, CFD, ACTG2, CXCL8, CXCL1, NEFH, CYP1B1, STMN2, HLA-DQA1, TRIM29, SELENBP1, FAM171A1, DLK1, CD74,
EPHX1, SRPX, TSPYL5, IL1R1, AKR1C2, FHOD3, NID2, MAN1C1, PCOLCE2, ROBO1, PI3, SLC4A4, UCP2, MYH11, MAPK13, FABP1, MX1, IFIT1, RTN1, COL6A3, COLEC12, PDZRN3, ITIH2, ZIC1, NELL2,
TGFA, STEAP3, COL6A2, ALDH3A1, TRIB2, RGS4, COL6A1, TSPAN7, RB1, COL16A1, CNN1, HOMER2, C1S, PLA2G2A, TPPP3, SLC5A6, GCLM, PRKAR2B, PIR, COL15A1, CXCL5, FRZB, DCT, CCNB1, CEP15,
SUPV3L1, NPEPL1, MAB21L2, TGFBR3, ISL1, MAF, PTCH1, CCL20, RNASE6, PER2, CX3CR1, APOH, LTBP1, GSE1, KDM5D, PSCA, NR2F1, SDC2, PEG3, GPC1, MUC4, KCNH2, TUBB2A, IGFBP6, CXCL14,
NID1, RCAN2, CRISPLD2, EIF5A, FKBP9, PRDX2, ANPEP, MGP, VEGFA, AFP, CYBA, REG1A, JAG1, MFAP4, RRM2, PTPRN2, TOMM20, XPO7, SERINC5, NR4A2, PAMR1, WFDC1, PRAME, OLFML3, DHRS3,
CNTN1, C1R, HSPA2, ATP2A2, ITGA4, AGPAT5, PCOLCE, APOC2, MATN2, AMBP, CFI, UAP1, ALDH3B1, IDH2, TGFBI, TPM2, DEFB1, AKR1C1, SETBP1, MMD, CHST2, LGALS13, ALDH1A3, FLNC, SLC26A2,
AKR1B1, RIMS3, UCHL1, CDC42EP4, MXRA5, NRCAM, INA, GABRE, ZNF331, CD320, RELN, HEY1, PBX3, PITX3, KRT15, MXRA8, CARMIL1, GSR, SEMA3B, GREM1, MUC16, TXNDC9, SERPINB3, ACTA2, AHSG,
ALB, ISYNA1, NR1D2, MICALL2, PLTP, SCUBE2, CRABP2, PBLD, GPR183, ALDH3A2, TMEM255A, C14orf132, PBK, MEN1, COL9A3, SDC1, MSMB, CREB3L1, IGFBP1, EYA2, THBS4, S100B, PLLP, PRSS12, CXCL3,
BMPR1A, MUC5B, LRP1, MPC2, PLEKHB1, HCRT, ST6GAL1, VSNL1, XK, CLCA1, ASAP2, RCBTB2, FGL1, SYBU, MAB21L1, OPHN1, SNAI2, NDRG2, SCG5, IGFBP4, MAP1B, CKAP4, RHOBTB3, TDRD12, SERPINA3

Link: https://ncbi.nlm.nih.gov/gene/1230
